# LJP008 HEPG2 24H-entinostat-0.12

Organism: Homo sapiens
Source: Enrichr library LINCS L1000 Chem Pert
Set type: genes differentially expressed after treatment with a drug or compound
Resource: https://clue.io/

Up-regulated or higher (70):
TIMP1, CCN2, ICAM1, TMEM123, LGALS1, BTG2, WT1, XIST, S100A6, KRT18, SERPINA3, IQGAP1, CCND2, MLLT11, SFTPC, DHRS3, EEF1A2, PALLD, GDF15, PNMA8A, HOXB6, RPS6KA1, SYT1, QPCT, LUM,
TIAM1, MGP, MMP7, LRP10, LITAF, PDGFC, MXRA5, RARRES1, ZMAT3, RHOBTB3, CYP1B1, SVIL, JUP, VIM, TFF1, CD9, PDE8B, IGFBP5, PSPH, PEX11A, GATA3, NPTX2, PFKM, TACSTD2, POSTN,
UCP2, PXDN, COL1A1, SFRP1, SERINC5, COL15A1, EIF4G1, CD24, SLC39A6, RRAGD, WNT5A, OLFM4, RHOQ, COL3A1, TPM2, CCN1, SOD2, ITGA6, EMP1, TUBB2B

Down-regulated or lower (43):
ADAMTS1 ADGRA3 ADI1 ADIRF ASPA ATMIN C1orf116 C2CD5 CCNA2 CHAC1 CHL1 COX8A DDX3Y DKK1 EIF1AY ENPP2 EPHA3 FBXO7 GCH1 GPM6B HLA-DQA1 HLF HOXD1 KCNE4 KDM5D
KLK10 KLK11 LRRC41 LY6D MUC16 NFKBIA NR1H2 NREP PPIF PXMP2 RBP4 RELN RGS1 SERPINB3 SPRR2B TNFAIP3 TP53 TYRP1
